LRIT1
Homo sapiens, Harmonizome dataset LINCS L1000 CMAP CRISPR Knockout Consensus Signatures

leucine rich repeat, Ig-like and transmembrane domains 1 (NCBI Entrez Gene Database, 26103)

Link: https://ncbi.nlm.nih.gov/gene/26103
Set type: gene perturbation
Association: gene-gene associations by differential expression of gene A following perturbation of gene B
Measurement: gene expression by L1000 assay

Increased expression (250):
SSBP2, AKR1C2, GNAI1, TNFSF10, AKR1C1, SELENOP, TM4SF1, CP, RNASE1, AKR1C3, FIS1, HOPX, NAV3, DEFB1, SLPI, RPS4Y1, S100A2, CXCL10, CPM, CNPY3, MET, STAT3, FAM30A, IMPA2, KRT17,
LAPTM4B, IFIT1, IFI44L, KDM5D, SFTPA2, SCD5, DNAJA3, CFB, ITM2A, TSKU, MBL2, PGGHG, S100A9, ELN, CDKN2A, SLIT2, CLEC3B, SFTPC, KRT1, TCTA, MMP1, LIF, EMP1, EHD2, KLK5,
ATP2B4, GNAS, SFTPB, CYB5A, FN1, SPRY1, DAPK1, STAB1, TMSB15A, ELOVL5, BAG2, GSTA4, CST6, ALDH7A1, PIEZO2, F2RL1, LORICRIN, FGG, ALDH3A2, EIF1AY, AHNAK2, COL3A1, SFN, PTP4A3, RBPMS,
COL1A1, FEZ2, HP, VSIG4, KLK7, SOCS3, LPAR1, SLC1A3, GPX3, XAF1, WASL, ADAMTS1, TRIP6, SNX11, NXN, PI3, AGAP1, RHOH, DEPP1, ZNF586, SPON1, EPHB6, KRT10, SERPING1, RSAD2,
FGFR1, ATP5MF, RRAGA, KRT6A, CHI3L1, HOXB2, MALL, CFH, PMP22, SLCO2B1, OLFML2A, PTN, LGALS8, SLC75A1, LRRC17, GUSBP3, C4BPA, DYNLL1, ADRB2, KRT2, PPIC, PPL, FRS2, BHMT2, LRIG1,
CBX1, CCL20, SPINK2, KLK11, ABCG1, SH3BP4, FOXF1, ADGRF5, COL6A3, IL6R, SERPINB3, TGFB3, CD34, PITX3, FABP5, KCTD5, ALG8, SPRR1B, MRPS30, KMT5B, AAMDC, MAGED1, DSC1, NNMT, DUSP14,
ARPC1A, C1S, LIMCH1, GUCY1B1, MAN2A1, CLU, LMO3, LGALS3BP, TPSAB1, HPGDS, AKR1B10, PTPRD, DUSP5, TIMM8B, TNS3, PHGDH, FLOT1, PCDH17, KLK6, POLR2L, KRT16, CDSN, SKIC2, EMP3, C1QB,
DSP, IGHMBP2, MKNK1, MYO10, PIGG, C1QA, CDK2AP1, MAST4, NNT, HSPB8, CD151, C21orf91, PCOLCE, SMARCD3, DAAM2, TSC22D1, FSTL1, LCE2B, OAS1, PCLAF, PEX19, PMEL, IFIT3, PTGS2, LMNA,
CASP10, MFAP4, RHOA, PDZD2, SCGB1A1, IFITM2, ACACA, CLNS1A, TFPI, CXADR, NPY, SPATS2L, PLAAT3, IFITM3, VWA1, PLK2, PRDX4, CD163, SETD5, ANOS1, FOLR2, TENT5A, APLNR, TIMP3, ELL2,
BMPR1A, CTSV, SIGLEC1, MGLL, CCND1, SPRR2B, IGFBP3, RGL1, PCK1, KANK2, NDUFB1, PFN2, ASAP3, C3, STX1A, GJA1, A2M, SFTPD, SPINK5, KANK1, CXCL13, PHLDA2, PLPP3, UQCRQ, FTL

Decreased expression (250):
TFF1, S100P, CXCL12, HS2ST1, PRKACB, ARNT2, LYZ, TCN1, PAN2, EEF1A2, NFATC3, CALB1, TSPYL5, MYBL1, ADD3, PTK2, PTGER4, PCSK1N, OLFM4, HSPH1, MKNK2, PLN, CD40, PDIA3, MMP12,
LEFTY1, TCEAL2, KCNJ16, GUCY2C, PAX5, SPOCK1, GABRP, SORL1, CYRIA, ALCAM, DHRS2, RAB29, LY75, SLC12A2, SDC1, KRT19, PRUNE2, PDCD4, BMP4, MPO, PLA2G4A, ZFP36L2, FLNA, NTRK2, CCL5,
NEBL, PLEKHM1, BLNK, PROM1, HEPH, PPBP, ALDH5A1, BRCA1, INHBA, RADX, JOSD1, FKBP4, POU4F1, TOB1, CPE, SLC5A6, XIC, CEMIP, AHSP, WASHC4, ROBO1, METRN, SIRPA, CAMK2N1, GPD1L,
MSMO1, FGFR2, EIF5A, SLC2A5, PHLDA1, STXBP2, SVIL, CSGALNACT1, ORC1, STAG3, TESC, COL10A1, SRPX, SLC16A1, ADGRG6, ARG2, BANK1, GNPTAB, PDE4B, CEACAM7, KRT13, QPCT, KCNK12, CHGB, PEG3,
SLC6A8, ABAT, FHOD3, MYH2, RNF128, RRM2, SLC7A5, CD27, GNAQ, COL11A1, SLC2A10, PCP4, IARS2, CXCL5, SPINT2, PSAP, PCSK1, CYP1B1, HMGCS2, IRF6, FCER1A, ACTN1, MAN1A1, PPP1R3C, MYBL2,
HSPA4, SLC4A1, MCTP1, GREM1, PF4, PACSIN3, TMEM158, SLC1A1, FABP6, CDKN1A, NKG7, CRABP1, IFRD2, DLST, SAXO6, PRKD3, GZMB, SPARC, RCAN1, CSTA, AGPAT5, VNN1, IL13RA1, ACTG2, SYK,
VCAM1, FCN1, HYOU1, KCTD12, PSCA, ARIH1, ST13, MARCKS, RBM38, MS4A1, MAP3K5, CSF2RB, SH3YL1, SNAP23, DACH1, NUDT4, MGAM, TBC1D15, HOXC6, PADI2, LPIN1, DNAJC12, DIPK1A, TGFA, RAD23B,
GREB1, LGALS4, PIP5K1B, RAB21, FZD1, DNAJC6, PDE10A, RUBCNL, CCDC47, CAMP, BMP7, PIK3IP1, GNLY, BID, DDIT4, CPOX, ISG20, H1-0, U2AF1, C3orf52, GOLGA8A, FHL1, DLK1, LDB3, PTGER2,
PAH, TWSG1, IMPACT, TFDP1, THEMIS2, EHD3, GRAMD1C, IL1R2, INSR, CAST, PRKD1, MYL2, APH1A, DLD, ALDOB, LPGAT1, CYTIP, CD79A, PIP4K2C, ATXN7L3B, RNF138, ABHD10, CTSS, PHKG2, ITGB3,
ACSM3, NANS, KRR1, NLGN4X, APOBEC3B, FERMT1, IPO13, GALNT3, DKK3, JAK1, PDE8B, IRAK3, PSD3, VPS13C, RNF167, VAPB, GPRASP1, SULF1, TSPYL4, ZFAND1, PARM1, LXN, JAK2, GAS1, DEFA5
